Organism: Homo sapiens
Source: Enrichr library LINCS L1000 Chem Pert
Set type: genes differentially expressed after treatment with a drug or compound
Resource: https://clue.io/

Up-regulated or higher (40):
- ADSL (adenylosuccinate lyase)
- ANKRD26 (ankyrin repeat domain 26)
- APOE (apolipoprotein E)
- ARHGAP33 (Rho GTPase activating protein 33)
- ARHGAP35 (Rho GTPase activating protein 35)
- ARPC2 (actin related protein 2/3 complex subunit 2)
- ASGR1 (asialoglycoprotein receptor 1)
- BABAM2 (BRISC and BRCA1 A complex member 2)
- BCAR3 (BCAR3 adaptor protein, NSP family member)
- CACNA1I (calcium voltage-gated channel subunit alpha1 I)
- CAPRIN2 (caprin family member 2)
- CDX1 (caudal type homeobox 1)
- CRY2 (cryptochrome circadian regulator 2)
- DYNLL1 (dynein light chain LC8-type 1)
- EN1 (engrailed homeobox 1)
- ESR1 (estrogen receptor 1)
- ETAA1 (ETAA1 activator of ATR kinase)
- FMO2 (flavin containing dimethylaniline monoxygenase 2)
- FOXG1 (forkhead box G1)
- KAZALD1 (Kazal type serine peptidase inhibitor domain 1)
- KAZN (kazrin, periplakin interacting protein)
- LDLRAP1 (low density lipoprotein receptor adaptor protein 1)
- LILRB3 (leukocyte immunoglobulin like receptor B3)
- LOX (lysyl oxidase)
- POLR1HASP (POLR1H antisense, pseudogene)
- PTPRF (protein tyrosine phosphatase receptor type F)
- TUBB6 (tubulin beta 6 class V)
- ZNF783 (zinc finger protein 783)
- ZNF787 (zinc finger protein 787)
- ZNF79 (zinc finger protein 79)
- ZNF839 (zinc finger protein 839)
- ZNF84 (zinc finger protein 84)
- ZNHIT2 (zinc finger HIT-type containing 2)
- ZNHIT3 (zinc finger HIT-type containing 3)
- ZNHIT6 (zinc finger HIT-type containing 6)
- ZP2 (zona pellucida glycoprotein 2)
- ZSCAN12 (zinc finger and SCAN domain containing 12)
- ZSCAN16 (zinc finger and SCAN domain containing 16)
- ZYX (zyxin)
- ZZEF1 (zinc finger ZZ-type and EF-hand domain containing 1)

Down-regulated or lower (57):
HBS1L APMAP ZNF862 PXN ACAA2 SPICE1 ACKR1 HLA-DRA CUL4B CCL18 XBP1 MCUR1 CETN2 LHCGR TMEM230 CPS1 NAXD DNAJB4 KCTD5 NRG1 CBFA2T2 PODXL DLGAP4 XIST ENPP1
STAMBP PPP1R14B DSG2 EHMT1 CCL5 TSKU NET1 IPO13 COPZ1 FNDC4 ETF1 NQO2 ODR4 ALDH18A1 AKR1C3 DCSTAMP NOTCH1 CR2 P4HA2 PSMD9 THAP11 RGS2 DLGAP1 BATF CDC14B
DRD1 LCOR NPHP4 CREM SIGLEC8 EML3 KLF9

Gene list: CPC003 HA1E 24H-dibenzyline-10.0
